Organism: Homo sapiens
Source: Enrichr library Disease Perturbations from GEO
Set type: genes differentially expressed in disease samples or models against controls
Resource: http://www.ncbi.nlm.nih.gov/geo/

Up-regulated or higher (291):
CLEC3B BAG3 PADI2 ADSL DARS1 LARP1 MYF6 MYL6B XPO1 SPCS1 ITM2A CRYAB ACADVL RPL34 LMBRD1 COX6B1 HBB RPS24 MYL6 RPL10A IDI1 MMADHC GABARAP POLR1D TFRC
HACD1 FLNC NBPF15 RPL35 SET GYG1 RPS3A ATP5PB SLC19A2 SDCBP SMPDL3A RPL24 RPL36A RTRAF TRIM8 GPD1L RPL29 ECH1 RPL41 ATP5MC2 ACTR10 TRMT5 PALLD CCN1 MYOM2
MORF4L1 RPL7A PDK4 HNRNPA2B1 HADHB SLC25A3 EEF1A1P9 MYH7 ODC1 EEF1A1 ANK1 UBA52 RPS4Y1 EIF3J FIS1 LAPTM4B TUBA1B CSDE1 HNRNPA1 SLC38A2 MXRA7 RPL17 MYOT CAB39 SPARC
CD36 CSRP3 RPS21 CSTB NIPSNAP3B ANKRD2 H3-3B PAIP2B TUBA1A NMRK2 TUFM HBEGF MYL12B TPM2 RPL27 MYL12A RPL5 HNRNPA1P10 IFRD1 NNMT PDLIM1 LRIG1 TMSB10 MIR22HG TAF7
ATP5MC1 RYR3 FABP5 VIM ANXA2 ACKR3 TSC22D1 NEB FABP4 KARS1 FEZ2 MFAP5 FBN1 PNRC1 RPS27 ZNF423 COL3A1 ACTB CACNA1S RPL30 ALDH9A1 OPTN FABP3 ESYT1 HERC1
CASQ1 ANXA1 PRKRA RPL21 NT5C2 PPP1R1A NACA COX5A EIF3K HSPA1A ATF3 TMEM70 PDLIM3 ATF4 NRAP RPS26 RPS5 OLA1 NDUFS4 PSMD7 HEBP2 TPM3 HBA1 ACTN2 H3P6
TXNL1 PMP22 SMPX CFD MYOM1 FHL2 RPS17 CXCL14 JUND RPS19 TMA7 CAPN3 TOMM6 USP13 PCNT S100A10 EIF1 FSTL1 CAPNS1 NPR3 RPS23 HADH LPL TLE5 RPS4X
UNC13B ACSL1 NSA2 ALAS1 FN1 MYBPC1 CYB5R1 DDX5 COL21A1 BNIP3 TBCA EIF1AY PPA2 SEPTIN2 SNRPG IFITM1 YWHAQ CILP PTPRO PYGM SNRPD2 SRPK3 NFIL3 RPS18 ACTG1
NOP53 PVALB HSPB3 ACTN3 TSG101 CCNG1 SMARCD3 NDUFA10 APOBEC2 RND3 RBM39 COX7A2L PTP4A3 COX7A2 ATP5ME BZW2 PALMD DEPTOR HUWE1 COL4A1 MGST3 DCN PRDX4 PHB2 GNG5
COL15A1 MMP2 SERPINF1 NFE2L1 RPS13 ACTC1 BLCAP CYB5R3 MYO18A DES TNNC1 CACNB1 HSDL2 SVIL CST3 DYNLT1 DBNDD2 RPS20 LGALS1 KLF10 BTF3 DOK5 IFITM3 MGP HMGN3
C1S ATP1A2 TOMM7 RPS12 MYOZ2 OSBPL11 CASQ2 RPSA FTL HSPA5 TMEM47 LMCD1 RETREG1 COX6A2 RPL32 CHKB-CPT1B PABPC4 PRPF8 ZDHHC11 NGRN CD63 EEF1B2 PPA1 SAR1B RBX1
CFL1 SRSF6 DLK1 HMGN2 FAM114A1 MYL11 COL1A2 MRPL33 ENAH TMT1A RYR1 PPP2CA CTNNAL1 TRIB1 RPS16 ALPK3

Down-regulated or lower (309):
ACADM, ACAT1, ACTA1, ACYP2, AGL, AK1, AKTIP, ALDH2, ALDOA, AMPD1, ANXA6, APIP, APOD, ARL5A, ARL6IP5, ART3, ASNSD1, ATP2A1, ATP5F1A, ATP5IF1, ATP5MJ, ATP5PF, ATP6V1G1, AURKAIP1, BHLHE41,
CA3, CALM1, CAPRIN1, CAPZA2, CAPZB, CCDC69, CD59, CDKN1B, CEBPB, CHCHD3, CISD1, CKMT2, CNBP, COPS5, COQ9, COX17, COX5B, COX6C, COX7A1, COX7B, COX7C, COXFA4, CRYM, CUTC, CYC1,
CYCS, DCAF6, DDX3X, DEXI, DGCR6, DLST, DNAJC7, DUSP13B, EEF2, EIF1B, EIF2S3, EIF3E, EIF4A2, EIF4B, EIF4G1, EIF4H, ENO3, ERH, FAU, FBXO3, FBXO40, FDFT1, FHL1, FKBP5, FMO2,
FTH1P5, FXR1, FXYD1, FYCO1, GAPDH, GATM, GDE1, GHITM, GLRX, GLUL, GOT1, GPD1, GRB10, GSTM3, GTF2IP1, H1-0, H2AZ1, H4C3, HDDC2, HLA-A, HMGB1, HOMER1, HOXA10, HOXC6, HSF2,
HSP90AB1, HSPA2, HSPA9, HSPB1, ID1, IDH2, IGFBP5, IMP3, IMPA2, IRS1, ISCU, ITM2B, KAT2B, KBTBD2, KCMF1, KCNS3, KIAA0232, KLF9, KPNA3, KTN1, LAPTM4A, LDAF1, LDB3, LDHA, MAFB,
MAOA, MBNL2, MCL1, MDH1, MDH2, MKNK2, MLEC, MLLT11, MORF4, MRPL24, MRPL34, MRPS15, MRPS28, MRTFB, MT1HL1, MT1X, MTHFD2, MXI1, MYBPC2, MYH1, MYH2, MYH6, MYL1, MYL2, NAA50,
NACA4P, NDRG2, NDUFA1, NDUFA13, NDUFA5, NDUFB1, NDUFB4, NDUFC1, NDUFS2, NDUFS6, NDUFS8, NDUFV2, NEDD4, NEDD8, NEK7, NFIC, NOAZFP, NPY6RP, NR1D2, NUCKS1, NUTF2, OAT, OAZ1, OAZ2, OGDH,
OSBPL1A, PCBP1, PCMT1, PCYOX1, PDAP1, PDHB, PDLIM2, PDP1, PDZRN3, PFKFB3, PFKM, PGAM2, PGK1, PGM1, PHKB, PHKG1, PHTF2, PHYH, PITX2, PKIA, PKM, PLN, POPDC3, PPP1CC, PPP1R3A,
PPP1R3C, PRDX1, PRKAG1, PRMT1, PRPS1, PRSS23, PSAP, PSMA4, PSMB6, PSMC3, PSMD3, PTGES3, QDPR, RAB5IF, RACK1, RAD23A, RAD23B, RGS5, RHOBTB1, RNF11, RNF146, RORA, RPL13, RPL13A, RPL13AP6,
RPL23, RPL26, RPL3L, RPL6, RPL8, RPL9, RPLP1, RPS14P3, RPS15A, RPS2, RPS25, RPS3, RPS6, RPS8, RTN2, RTN4, S100A6, SAMM50, SDHC, SDHD, SEC31B, SELENOP, SELENOW, SERBP1, SERINC1,
SGCB, SGK1, SH3BGR, SLC16A1, SLC25A11, SLC25A12, SLIRP, SLN, SOD1, SRP9, STARD7, SUCLA2, SUCLG1, SYNE2, SYNPO2L, TCAP, TEAD1, TMED2, TMEM14B, TMEM230, TMEM59, TMSB4X, TNKS2, TNNI1, TNNI2,
TNNT1, TNNT3, TPRKB, TSC22D3, TSPAN3, TSPAN8, TSPYL1, TTN, TUBA4A, TUBB4B, TXNIP, U2AF1, UBC, UBE2D1, UBE2E3, UBE2G1, UQCR10, UQCR11, UQCRB, UQCRC1, UQCRFS1, UQCRQ, USP2, UTP11, VBP1,
VDAC3, WWP1, XIST, YBX1, YBX3, ZBTB16, ZBTB18, ZCCHC24, ZNF91

Gene list: cerebral palsy DOID-1969 human GSE31243 sample 503
Study: GSE31243
